Silenced gene: DIDO1
Species: Homo sapiens
Database: CM4AI KOLF21J CRISPRi Gene Perturbation Atlas, Harmonizome

Up-regulated genes (205):
INHBB, LRP11, DPF2, POU5F1, MEIS1, AVP, CROCC2, ST18, SOX14, ELAVL4, IL2RA, OR10A2, GBP6, GRAP, COL7A1, BUD23, TMEM217, ZNF362, TRIM15, TSPO, MR1, ABRA, MAGEB17, CEACAM20, GRIA2,
CHI3L1, NPBWR2, C10orf105, GABRA4, LLPH, CXCR5, TMPRSS11A, GPR68, ADGRE3, TLDC2, TMPRSS7, DHRS13, MS4A6E, GJB3, TMEM109, SLCO2B1, SLC35C1, GSTT2B, OLIG1, TMPRSS6, NWD2, TARBP2, TIPE2, ABL1, UCN,
PRDM16, SLC39A5, SDR16C5, VMO1, TNFSF18, MS4A4A, OR52K1, ZSWIM9, DGCR6, IMMP2L, KCNA5, PSORS1C1, PTH2, CDK16, CYP2U1, CTSG, FYN, HES2, TMEM88, LGALS4, PRF1, GJB1, ASCL1, NNMT, MTDH,
C9orf152, GH2, MBOAT4, ZNF501, GJA3, EPCIP, PLOD2, PTGDS, IFIT1B, EMC10, PTPRB, RNF227, PRTN3, RGR, ODAD2, ANKRD37, TRADD, NRN1, COX7B2, EEIG1, CYP4A22, PCDHAC2, FLACC1, ILF2, GPR55,
PTPRH, C9, GRXCR1, GCOM1, MYMK, RAPSN, SIGLEC5, SERPINB7, SMIM41, CIMIP2C, LY6K, GUCY2F, MLANA, OR52P1, OR56A3, TRPV4, CYP1A1, GNGT2, CYSLTR1, OR2B6, PLA2G4D, SNX19, GFAP, CCDC120, SPMIP9,
C11orf86, USP43, LRRN3, MYOCOS, STEAP4, AHSG, C7orf57, CES4A, ANXA1, GPR35, KLHL1, FGF6, LGMN, EYA4, TIMMDC1, FRMD8, CMTM3, FATE1, MAP3K7CL, CDC20B, G6PC1, GPR75, CIB3, GRK6, CYP3A43,
ISL2, MAGEA6, EDDM3A, SOWAHB, PRSS35, MS4A3, AQP8, TPTE2, PKP1, CTCF, RTP3, FAM187B, THSD1, EPO, SCRG1, SMPD3, SGIP1, CHRM5, MINDY4B, ASB15, C2orf66, FGFBP1, CFH, HRH4, PGR,
IL40, C1orf105, TMEM191B, CRY2, GSC, IL22RA1, SEMG1, THRSP, MBIP, LIPN, ROPN1, SFXN2, CD80, SACK1C, RASSF10, WFDC10A, B3GNT8, CCR8, NMUR2, CD8A, POU2AF2, FOLR2, MSANTD3, PNPLA4, LGALS2,
SLC5A9, PRR15L, SLC25A34, IMPG2, CYB5A
